Organism: Homo sapiens
Source: Harmonizome dataset LINCS L1000 CMAP Signatures of Differentially Expressed Genes for Small Molecules
Set type: small molecule perturbation
Association: gene-small molecule associations by differential expression of gene following small molecule perturbation
Measurement: gene expression by L1000 assay

Increased expression (140):
1060P11.3, A2M, ABCA8, ABCG2, ACKR1, ADH1B, ADIPOQ, ADRB2, AMFR, AQP1, ARPP19, ASPN, ATP6V0B, BCL11A, BLNK, BMP2, BST2, CA12, CAMP, CCL19, CCL20, CCL8, CD177, CD36, CD44,
CD59, CD9, CDKN1C, CGA, CHPT1, CILP, COBLL1, COL11A1, COL4A5, COMP, CPE, CRYBG3, CSRP2, CST3, CTSZ, CXCL1, CXCL12, CXCL14, CXCL5, CXCL8, CYBA, CYBRD1, DEPTOR, DUSP4, EFHD1,
EGR1, EGR3, EPCAM, EPHA3, ERBB4, ESR1, ETNPPL, F13A1, FABP4, FBLN1, FEZ2, FHL1, FRZB, FUCA1, G0S2, GPC3, GPM6A, GPX3, GRB14, GRIA2, GSN, GULP1, H2BC8, HBE1, HP,
HSD11B2, IFITM1, IGF1, IKZF1, ISG15, ITM2A, KNG1, KRAS, LAGE3, LCN2, LMO4, LPL, LTBP1, LTF, MACIR, MAN1A1, MEF2C, MFAP3L, MFAP5, MMP9, NTS, ORM1, PAK1, PARP8, PCK1,
PDK4, PI3, PLIN1, PLK2, PRKACB, PTCH1, QPRT, RARRES2, REEP5, RHOB, RNASET2, RRAGD, SCGB2A2, SCUBE2, SELENBP1, SELENOP, SERPINA3, SERPINF1, SFN, SFRP1, SFRP4, SH3BGRL, SLC39A6, SOD2, SPARCL1,
SPON1, TBC1D9, TENT5A, TFF1, TFF3, TIMP3, TNC, TPD52, TPD52L1, TPSAB1, TPSB2, TSPAN1, TSPAN7, TUSC3, XIST

Decreased expression (54):
- IFI16 (interferon gamma inducible protein 16)
- GLOD4 (glyoxalase domain containing 4)
- CEACAM6 (CEA cell adhesion molecule 6)
- COPB2 (coat protein complex I subunit beta 2)
- SLC16A3 (solute carrier family 16 member 3)
- HSPA8 (heat shock protein family A (Hsp70) member 8)
- PDGFA (platelet derived growth factor subunit A)
- DDIT4 (DNA damage inducible transcript 4)
- ETV5 (ETS variant transcription factor 5)
- ABL1 (ABL proto-oncogene 1, non-receptor tyrosine kinase)
- KRT7 (keratin 7)
- UCHL1 (ubiquitin C-terminal hydrolase L1)
- IGHM (immunoglobulin heavy constant mu)
- RAB11FIP2 (RAB11 family interacting protein 2)
- GUSBP11 (GUSB pseudogene 11)
- PUF60 (poly(U) binding splicing factor 60)
- BLVRA (biliverdin reductase A)
- TTN (titin)
- GTPBP8 (GTP binding protein 8)
- GRB10 (growth factor receptor bound protein 10)
- SMC4 (structural maintenance of chromosomes 4)
- FGFR2 (fibroblast growth factor receptor 2)
- GPX2 (glutathione peroxidase 2)
- LBH (LBH regulator of Wnt signaling pathway)
- TSPYL5 (TSPY like 5)
- DKK1 (dickkopf Wnt signaling pathway inhibitor 1)
- TNFSF10 (TNF superfamily member 10)
- CAST (calpastatin)
- PTX3 (pentraxin 3)
- FCGBP (Fc gamma binding protein)
- MACF1 (microtubule actin crosslinking factor 1)
- EIF4EBP1 (eukaryotic translation initiation factor 4E binding protein 1)
- FHL2 (four and a half LIM domains 2)
- PNMA2 (PNMA family member 2)
- HMGCS1 (3-hydroxy-3-methylglutaryl-CoA synthase 1)
- TIMM17B (translocase of inner mitochondrial membrane 17B)
- MLLT11 (MLLT11 transcription factor 7 cofactor)
- BEX3 (brain expressed X-linked 3)
- SKIC2 (SKI2 subunit of superkiller complex)
- PSMG1 (proteasome assembly chaperone 1)
- PCM1 (pericentriolar material 1)
- GSTA4 (glutathione S-transferase alpha 4)
- RPS4Y1 (ribosomal protein S4 Y-linked 1)
- MID1 (midline 1)
- AHNAK2 (AHNAK nucleoprotein 2)
- CCNA2 (cyclin A2)
- MYO10 (myosin X)
- XBP1 (X-box binding protein 1)
- MTHFD2 (methylenetetrahydrofolate dehydrogenase (NADP+ dependent) 2, methenyltetrahydrofolate cyclohydrolase)
- FOSL1 (FOS like 1, AP-1 transcription factor subunit)
- TACC2 (transforming acidic coiled-coil containing protein 2)
- IFT57 (intraflagellar transport 57)
- SFTPA2 (surfactant protein A2)
- SFTPC (surfactant protein C)

Set: BRD-K92571446_WZ-3105_HS578T_24_h_0.04_um
